# Decitabine_NCI-H1792

Organism: Homo sapiens
Source: Harmonizome dataset Tahoe Therapeutics Tahoe 100M Perturbation Atlas
Set type: drug perturbation
Association: gene-drug perturbation associations by differential expression of gene following drug perturbation
Measurement: gene expression by RNA-seq

Decitabine perturbation in NCI-H1792 cell line (Tahoe Therapeutics)

Increased expression (100):
HSPA5, MYH9, LOC112694756, EEF2, RPL3, OS9, ZMYND8, SMAD3, HSP90AB1, AHNAK, AKAP12, APP, EIF4H, DYNC1H1, KDM3A, UBR4, SEPTIN9, ENO1, HIF1A, TPT1, TNIP1, HDLBP, FLNB, TMSB4X, RPL4,
NPC1, NAP1L1, TRIO, PRELID2, OGA, USP34, CEP250, CXCL5, HSPA8, MCL1, HNRNPA2B1, SLC6A6, NAV2, PFKP, GPRC5A, HNRNPA1, HOOK2, MAP4K4, PPFIBP1, MARS1, PJA2, WDR45B, CTNND1, ABCA1, ARRDC3,
SUN1, FLNA, ANKRD11, PKM, PGK1, ITGB1, ACTN4, CTNNA1, PTP4A2, RPS24, EIF3B, FAM20C, ITGA2, TPI1, IFI6, PPP1R15A, PLEC, MSN, SLC38A2, SRRM2, SPTBN1, TXNRD1, SNRNP200, RPL14, ANGPTL4,
DHRS3, SERINC1, MAP2K1, ZFAND3, KCNMA1, TM4SF1, SEMA4B, GPAT3, EEF1A1, MACF1, MLPH, SMURF1, NAMPT, HLA-B, LAMB3, RPS11, GYS1, RHOA, ECE1, BIRC2, RAD51B, ESYT2, PDIA4, OPTN, NFE2L1

Decreased expression (100):
GAPDH, IGFBP3, FTH1, PDE4D, CD55, CXCL8, P4HB, TMSB10, FTL, MT2A, ABL2, NRG1, MEF2A, RAB1A, MAGI2, PCBP2, KDM2A, ARIH1, EGR1, LMAN1, BASP1, RBPJ, PFN1, LOX, PHLDA1,
NDRG1, HNRNPC, DPYD, ZSWIM6, RBM39, ANKRD28, NFKBIZ, MRPS6, GRB10, GPC6, DDIT3, FOS, BLZF1, HMGA1, PTGS2, SEC31A, SRP54, ERRFI1, KMT2E, PDLIM5, GLCCI1, FOSB, NHS, MBNL1, ZFP36L1,
RPS19, STC1, ARF4, AADAC, NF1, ANKIB1, TENT5A, NTN4, PDIA3, SLC5A3, VEGFC, MYADM, COXFA4L3, RPL32, MSRB3, MORF4L2, RPL18, RICTOR, VMP1, SEC24A, SRGAP1, LGALS1, MYC, GREB1L, SSBP2,
SYAP1, HSP90B1, GLIS3, TGFB1, HMGA2, HILPDA, VIM, PHF21A, BIRC3, GOLGA4, CDK2AP2, NCOA7, NLK, PRR16, PTPN12, RAB5A, ASCC3, DNER, CCDC88A, RND3, VRK2, EDIL3, EPS8, EXOC6B, SEMA3A
